Organism: Homo sapiens
Source: Harmonizome dataset Tahoe Therapeutics Tahoe 100M Perturbation Atlas
Set type: drug perturbation
Association: gene-drug perturbation associations by differential expression of gene following drug perturbation
Measurement: gene expression by RNA-seq

Increased expression (100):
- HSPA5 (heat shock protein family A (Hsp70) member 5)
- PTMA (prothymosin alpha)
- TMSB4X (thymosin beta 4 X-linked)
- HSP90B1 (heat shock protein 90 beta family member 1)
- MINDY2 (MINDY lysine 48 deubiquitinase 2)
- VCL (vinculin)
- ENOX1 (ecto-NOX disulfide-thiol exchanger 1)
- PGK1 (phosphoglycerate kinase 1)
- S100A6 (S100 calcium binding protein A6)
- ADAM10 (ADAM metallopeptidase domain 10)
- NFAT5 (nuclear factor of activated T cells 5)
- NPM1 (nucleophosmin 1)
- EGFR (epidermal growth factor receptor)
- DSCAM (DS cell adhesion molecule)
- PDE4D (phosphodiesterase 4D)
- GARS1 (glycyl-tRNA synthetase 1)
- IMMP2L (inner mitochondrial membrane peptidase subunit 2)
- TXNRD1 (thioredoxin reductase 1)
- ENO1 (enolase 1)
- LDHA (lactate dehydrogenase A)
- SMYD3 (SET and MYND domain containing 3)
- RPL12 (ribosomal protein L12)
- FLNB (filamin B)
- EIF4A2 (eukaryotic translation initiation factor 4A2)
- TTC3 (tetratricopeptide repeat domain 3)
- B2M (beta-2-microglobulin)
- CPED1 (cadherin like and PC-esterase domain containing 1)
- NBEA (neurobeachin)
- PABPC1 (poly(A) binding protein cytoplasmic 1)
- HSPD1 (heat shock protein family D (Hsp60) member 1)
- SCD (stearoyl-CoA desaturase)
- RPL11 (ribosomal protein L11)
- EIF1 (eukaryotic translation initiation factor 1)
- ERO1A (endoplasmic reticulum oxidoreductase 1 alpha)
- CRIM1 (cysteine rich transmembrane BMP regulator 1)
- ITGB1 (integrin subunit beta 1)
- RBM39 (RNA binding motif protein 39)
- PRELID2 (PRELI domain containing 2)
- RPS3 (ribosomal protein S3)
- HDLBP (high density lipoprotein binding protein)
- EZR (ezrin)
- KDM3A (lysine demethylase 3A)
- TPT1 (tumor protein, translationally-controlled 1)
- LOC112694756 (uncharaterized LOC112694756)
- ANK2 (ankyrin 2)
- ZBTB20 (zinc finger and BTB domain containing 20)
- INPP4B (inositol polyphosphate-4-phosphatase type II B)
- NAP1L1 (nucleosome assembly protein 1 like 1)
- RPL13A (ribosomal protein L13a)
- SQSTM1 (sequestosome 1)
- GOLGA4 (golgin A4)
- B3GALT1 (beta-1,3-galactosyltransferase 1)
- RPLP0 (ribosomal protein lateral stalk subunit P0)
- HSP90AB1 (heat shock protein 90 alpha family class B member 1)
- BNIP3L (BCL2 interacting protein 3 like)
- AHNAK (AHNAK nucleoprotein)
- PYGB (glycogen phosphorylase B)
- FOXP1 (forkhead box P1)
- ROCK1 (Rho associated coiled-coil containing protein kinase 1)
- PNISR (PNN interacting serine and arginine rich protein)
- HSPA9 (heat shock protein family A (Hsp70) member 9)
- EPRS1 (glutamyl-prolyl-tRNA synthetase 1)
- CDC42BPA (CDC42 binding protein kinase alpha)
- CALR (calreticulin)
- CSDE1 (cold shock domain containing E1)
- RPL19 (ribosomal protein L19)
- ATF4 (activating transcription factor 4)
- PHF3 (PHD finger protein 3)
- EEF1A1 (eukaryotic translation elongation factor 1 alpha 1)
- RTN4 (reticulon 4)
- DIAPH2 (diaphanous related formin 2)
- RPS19 (ribosomal protein S19)
- EXT1 (exostosin glycosyltransferase 1)
- GSK3B (glycogen synthase kinase 3 beta)
- LPP (LIM domain containing preferred translocation partner in lipoma)
- USP34 (ubiquitin specific peptidase 34)
- LARS1 (leucyl-tRNA synthetase 1)
- RNF145 (ring finger protein 145)
- ZFAND3 (zinc finger AN1-type containing 3)
- ACTG1 (actin gamma 1)
- RPL26 (ribosomal protein L26)
- RBMS3 (RNA binding motif single stranded interacting protein 3)
- CAMTA1 (calmodulin binding transcription activator 1)
- NFIA (nuclear factor I A)
- JMJD1C (jumonji domain containing 1C)
- RPL23 (ribosomal protein L23)
- EEF2 (eukaryotic translation elongation factor 2)
- PARD3 (par-3 family cell polarity regulator)
- EFNA5 (ephrin A5)
- KIF5B (kinesin family member 5B)
- ZEB1 (zinc finger E-box binding homeobox 1)
- NCKAP1 (NCK associated protein 1)
- NCEH1 (neutral cholesterol ester hydrolase 1)
- UBR5 (ubiquitin protein ligase E3 component n-recognin 5)
- HNRNPA1 (heterogeneous nuclear ribonucleoprotein A1)
- PICALM (phosphatidylinositol binding clathrin assembly protein)
- RPS6 (ribosomal protein S6)
- PRRC2C (proline rich coiled-coil 2C)
- ADAM9 (ADAM metallopeptidase domain 9)
- GDI2 (GDP dissociation inhibitor 2)

Decreased expression (100):
- GAPDH (glyceraldehyde-3-phosphate dehydrogenase)
- CITED2 (Cbp/p300 interacting transactivator with ED-rich tail 2)
- BMP10 (bone morphogenetic protein 10)
- SMC4 (structural maintenance of chromosomes 4)
- NAV2 (neuron navigator 2)
- CENPF (centromere protein F)
- MKI67 (marker of proliferation Ki-67)
- DIAPH3 (diaphanous related formin 3)
- PHLDA1 (pleckstrin homology like domain family A member 1)
- TOP2A (DNA topoisomerase II alpha)
- IGF2 (insulin like growth factor 2)
- FUS (FUS DNA/RNA binding protein)
- SHC1 (SHC adaptor protein 1)
- TANC2 (tetratricopeptide repeat, ankyrin repeat and coiled-coil containing 2)
- ASPM (assembly factor for spindle microtubules)
- GSE1 (Gse1 coiled-coil protein)
- DEK (DEK proto-oncogene)
- HJURP (Holliday junction recognition protein)
- RFC3 (replication factor C subunit 3)
- ATN1 (atrophin 1)
- KIF14 (kinesin family member 14)
- RRM2 (ribonucleotide reductase regulatory subunit M2)
- SGO2 (shugoshin 2)
- HSPB1 (heat shock protein family B (small) member 1)
- FN1 (fibronectin 1)
- TRAK1 (trafficking kinesin protein 1)
- PPDPF (pancreatic progenitor cell differentiation and proliferation factor)
- HMGB1 (high mobility group box 1)
- HERC3 (HECT and RLD domain containing E3 ubiquitin protein ligase 3)
- ALDH1A2 (aldehyde dehydrogenase 1 family member A2)
- FOSB (FosB proto-oncogene, AP-1 transcription factor subunit)
- CEP128 (centrosomal protein 128)
- RPS2 (ribosomal protein S2)
- ZMIZ1 (zinc finger MIZ-type containing 1)
- KIF18B (kinesin family member 18B)
- SYDE1 (synapse defective Rho GTPase activating protein 1)
- PKM (pyruvate kinase M1/2)
- HELZ (helicase with zinc finger)
- CENPE (centromere protein E)
- FLNA (filamin A)
- MYADM (myeloid associated differentiation marker)
- RBM3 (RNA binding motif protein 3)
- HELLS (helicase, lymphoid specific)
- PFKFB4 (6-phosphofructo-2-kinase/fructose-2,6-biphosphatase 4)
- RAB7A (RAB7A, member RAS oncogene family)
- TENT4A (terminal nucleotidyltransferase 4A)
- LOC102724023 (glutamine amidotransferase class 1 domain containing 3B)
- CHD1L (chromodomain helicase DNA binding protein 1 like)
- GTSE1 (G2 and S-phase expressed 1)
- ITGA10 (integrin subunit alpha 10)
- EMP3 (epithelial membrane protein 3 (MAM blood group))
- MAPK1IP1L (mitogen-activated protein kinase 1 interacting protein 1 like)
- ACTN4 (actinin alpha 4)
- CKAP2 (cytoskeleton associated protein 2)
- SCLT1 (sodium channel and clathrin linker 1)
- ATAD2 (ATPase family AAA domain containing 2)
- TLE5 (TLE family member 5, transcriptional modulator)
- DLG1 (discs large MAGUK scaffold protein 1)
- RHOA (ras homolog family member A)
- GUK1 (guanylate kinase 1)
- PDE8A (phosphodiesterase 8A)
- MAP1LC3B (microtubule associated protein 1 light chain 3 beta)
- BUB1B (BUB1 mitotic checkpoint serine/threonine kinase B)
- PHTF2 (putative homeodomain transcription factor 2)
- KPNB1 (karyopherin subunit beta 1)
- ANLN (anillin, actin binding protein)
- KIF5C (kinesin family member 5C)
- SGMS2 (sphingomyelin synthase 2)
- RCOR1 (REST corepressor 1)
- CENPP (centromere protein P)
- SPC25 (SPC25 component of NDC80 kinetochore complex)
- PRC1 (protein regulator of cytokinesis 1)
- SOX9 (SRY-box transcription factor 9)
- SYNE2 (spectrin repeat containing nuclear envelope protein 2)
- GOLIM4 (golgi integral membrane protein 4)
- LENG8 (leukocyte receptor cluster member 8)
- PRMT2IP (PRMT2 interacting protein)
- DEPDC1 (DEP domain containing 1)
- LMNA (lamin A/C)
- PLXNB2 (plexin B2)
- RPS15 (ribosomal protein S15)
- PDE10A (phosphodiesterase 10A)
- NOCT (nocturnin)
- PPM1B (protein phosphatase, Mg2+/Mn2+ dependent 1B)
- DYNC1I2 (dynein cytoplasmic 1 intermediate chain 2)
- TMEM165 (transmembrane protein 165)
- MGME1 (mitochondrial genome maintenance exonuclease 1)
- EVI5 (ecotropic viral integration site 5)
- TIMP2 (TIMP metallopeptidase inhibitor 2)
- ZSWIM6 (zinc finger SWIM-type containing 6)
- RNPS1 (RNA binding protein with serine rich domain 1)
- FOXM1 (forkhead box M1)
- SEC24D (SEC24 homolog D, COPII component)
- PVR (PVR cell adhesion molecule)
- RIPK2 (receptor interacting serine/threonine kinase 2)
- FARP2 (FERM, ARH/RhoGEF and pleckstrin domain protein 2)
- DOCK6 (dedicator of cytokinesis 6)
- CDCA2 (cell division cycle associated 2)
- NFKB2 (nuclear factor kappa B subunit 2)
- CIP2A (cellular inhibitor of PP2A)

Gene set: Darolutamide_SNU-1
Darolutamide perturbation in SNU-1 cell line (Tahoe Therapeutics)
